Gene list: CPC008 A549 6H-BRD-K01896723-10.0
Species: Homo sapiens
Database: Enrichr library LINCS L1000 Chem Pert
Set type: genes differentially expressed after treatment with a drug or compound
Resource: https://clue.io/

Up-regulated or higher (142):
ADA, ADAM17, ADCY9, ADGRV1, ADRB3, AHCYL2, ALG8, ANK2, AP2B1, APC2, APOE, ASAP3, ASS1, ATOSB, ATP6V0A1, ATP9A, ATXN10, BCKDHB, BCL6, C6orf47, CARMIL1, CDKN1C, CEP57, CGA, CGREF1,
CLCN4, CLCNKB, CNOT3, CNOT8, COCH, COL4A3, COPZ1, CPSF7, CYP51A1, DBP, DENR, DLEC1, DNAH3, DOCK6, DPT, EID1, EPB41L3, ERG, ESS2, ETF1, FBXL8, FGF14, FGFR3, GTF2H2B, GYG1,
HMBS, HTR5A, ID3, ID4, IDS, IER3IP1, IFI44L, IFNA14, IFRD1, IGF2R, IGFALS, IGHM, IL12A, IL17RC, IMPG1, IMPG2, INVS, IQCC, ITGA10, ITGA2B, ITGB4, ITPR1, ITSN1, KAZALD1, KAZN,
KCND3, KCNQ2, KDM4C, KIF1B, KIF22, KIR3DL1, KLK13, KRIT1, KRT4, LAMC3, LAMP2, LEPR, LHCGR, LILRB3, MACO1, MECP2, MLN, MSRA, NABP2, NFIB, NPRL3, NR0B1, NR0B2, NR4A2, NR4A3,
NRSN2, NRXN3, NTRK2, NUDT7, NUSAP1, PHC1, PLXNB2, PPFIBP2, PPP1R7, PRAMEF11, PRDM2, PRDM4, PRPF18, PSG3, PTMA, PTPN22, RASA1, RASGRF1, RBFOX1, RETREG2, RETSAT, RNF34, RNF39, SHTN1, SNHG32,
SNX3, SOS2, SYNRG, TADA3, TCFL5, TFDP2, TGFB2, TGM2, TIMM44, TIPARP, TM4SF1, TMEM161A, TRPM3, ULK2, UMOD, ZBTB24, ZNF407

Down-regulated or lower (158):
ABCA1 ABCC3 ABCD2 ABCF1 ADAM11 ADAM22 ADCY10 AGPAT3 AGPAT4 AGRP AHR AK2 AKAP13 AKT3 AMACR AMDHD2 ANGPTL2 ANKRD10 ANKRD55 ANO1 ANO2 APEH APLP2 APOM AQP4
ARHGAP25 ARHGAP28 ARHGAP33 ARHGEF7 ARL4D ASMTL-AS1 ASPN ATG9A ATP5MG AURKA B3GALT1 BBS9 BHLHE40 BTG3 BUB1 CALM1 CALU CASKIN2 CASP3 CCHCR1 CCN2 CCND3 CCNT2 CCR9 CCT8
CD6 CDC25B CDH1 CDH10 CDK5RAP2 CDKN1C CENPC CEP135 CHIC2 CLK4 CLN8 CLPTM1 COL2A1 COL9A2 CREBBP CSN3 CSPP1 CTRL CYP4A11 CYP7B1 DAAM1 DAP DAXX DEPDC5 DHX34
DIRAS3 DLEC1 DMAC2L DNAJA3 DNALI1 DNASE1L1 DNM1 DPP6 DUS1L ECD EED EGFR EIF4E2 ELAC1 EML3 ERAP1 EVL FAM174B FDFT1 FKBP4 FLAD1 FLOT1 FTCD GADD45A GAS2
GATA1 GCNT3 GUCA1A HAND2 HAS1 HCFC2 HDGFL3 HEMK1 HLA-B HROB HSF1 IARS2 ICAM3 IGFBP1 IGFBP3 INAVA JADE2 JMJD6 KAT6A KHDC4 KIF14 KLHL21 LINC00597 LIPA LPGAT1
LYRM1 MROH7 NNT NOSIP NPC1 OXA1L PAN2 PCM1 PHGDH PSMD2 PSPH PTK2B PTPN6 RAB3GAP1 RAC2 RALA RNPS1 SFN SH3BP5 SKIC2 SLC25A14 SLC35A1 SORBS3 SQOR STAT3
STAT5B TASOR2 TMCO1 TMEM97 TSR3 USP14 WASHC5 ZNF586
